Organism: Mus musculus
Source: Enrichr library HDSigDB Mouse 2021
Set type: gene signatures collected for Huntington's disease research
Resource: https://www.hdinhd.org/

Genes (214):
Hyou1, Hmbs, Tomm7, Bicc1, Calml4, Rsrp1, Pibf1, Mrpl55, Slc2a12, Fxyd2, Tfpi, Sox11, Nup62, Riox2, Cisd2, Tnc, Churc1, Ctnnal1, Matn2, Cabcoco1, Ntsr2, Tstd2, Qtrt2, S100a6, Rbl1,
Plppr1, Fabp7, Pttg1, Adi1, Ddit4l, Slc6a16, Drc1, Tsc22d1, Procr, Ppil6, Gabrg3, Meig1, Rpl15, Top2b, Ccne2, Glb1, Nit2, Saxo2, Nfatc2, Pdlim5, Decr1, Cidea, Pafah1b3, Kcnn2, Pnkp,
Pdia5, Fut10, Eif2s2, Zfp64, Chl1, Rpa3, Ada, Aasdhppt, Srr, Zmynd8, Ramacl, Lrba, Prmt3, Tmco6, Stn1, Ecrg4, Dhdh, Cybrd1, Cnnm1, Ift46, Snurf, Rrad, Mmp2, Brca1, Rps3,
Tmem87a, Pxylp1, Rbm12, Tle1, Gfap, Rsph10b, Cdt1, Vps39, Smoc1, Mak, Lpcat3, Rgcc, Jag1, Pcdhb3, Tmod1, Ddit4, Lhfpl3, Gsto2, Bloc1s2, Plvap, Snrpn, Mcub, Cfap300, Fbn2, Rpl13a,
Pwp1, Ccl28, Lgals1, Mios, Esco1, Pnma1, Ablim1, Pla2g4e, Vtn, Mamdc2, Rpl21, Matn4, Fancf, Prrt4, Rnf122, Slc15a2, Masp1, Irf3, Fbxo17, Zik1, Riok3, Nol4, Htatip2, Nup54, Clptm1,
Rnasek, Fkrp, Phf20, Rbm28, Gbp2b, Ptpn5, Etaa1, Golm2, Actl6b, Zscan29, Thoc1, Cox7b2, Trappc6a, Gpx7, Tmem86a, Prpf31, Asgr1, Rsph9, Dctn4, Cd44, Cdkl3, Abhd1, Fmo1, Slc22a6, Prkd2,
Drc3, Sult2b1, Hells, Nup210, Sema3d, Ldha, Dcps, A2m, Mpzl2, C1galt1, Pcolce, Krt10, Pik3ap1, Ptgis, Eif4e, Cttnbp2, Prkag2, Uevld, Bloc1s6, Nkapd1, Epb41l1, Golga7b, Mrpl33, Rfc3, Enkur,
Taf7, Dsc3, Lsm8, Thbs2, Dmkn, Rnls, Rnf41, Fam227b, Stx3, Mcm9, Ldlrad4, Greb1, Vegfc, Glmn, Mmp24, Egr1, Isoc1, Sdc4, Prtn3, Nfil3, Apoc1, Cnmd, As3mt, Txnip, Amacr,
Zbtb44, Epb41l4b, Lama1, Umad1, Tfr2, Trhde, Lama3, Exd1, B3galt1, Mmrn2, Fgf14, Ccny, Col3a1, Slc22a2

Set: Genes Up-Regulated In Expression In Mesencephalon Of 6 Mon Ataxin-2 KO Spinocerebellar Ataxia 2 Mice GSE55177
Study: GSE55177
